CPC006 PC3 24H-BRD-K66792149-11.1
Homo sapiens, Enrichr library LINCS L1000 Chem Pert

Set type: genes differentially expressed after treatment with a drug or compound
Resource: https://clue.io/

Up-regulated or higher (82):
ABR, ADCY2, ADH5, ADRA2B, AFF1, ALDH3A1, ANKRD12, AP1S1, APMAP, APOE, APOF, ARTN, ASRGL1, ATF1, BCKDK, BCL10, BIRC3, C2CD5, C5, CAPRIN1, CASKIN2, CBLL1, CCL25, CD40, CD81,
CDH3, CDHR1, CLN3, CPA4, CROCC, CRY2, CYP2J2, DAPK1, DNAH9, ECD, EDA, EP300, ERLIN1, GDI2, GRID2, H3C3, HLA-DRA, HNRNPH3, IGHM, IPO7, ITGB3, JUN, KIF2C, MAIP1, MAPKBP1,
MNAT1, NALF2, NEU2, NPBWR2, NR2F6, NUBP2, PGAM1, PHKB, PMPCA, PPP1R14B, PPP2R5D, PROS1, PTBP2, PTK2B, PTMA, RBM15B, RFC5, RFX1, RPS6KB1, RRP8, SIGLEC8, SMC1A, SNCA, SPICE1, ST3GAL6,
TALDO1, TANC2, TAX1BP1, THAP11, UBE2C, UBQLN2, ZNF148

Down-regulated or lower (68):
ACTR5, AMH, ANKRD27, ANXA3, APC2, ARHGEF40, ARMC8, ATP5MJ, BATF, BTN3A1, C19orf53, C2, C2CD2, CCL8, CCND3, CD47, CD84, CD86, CDC16, CDKL5, CHRNA3, CIAPIN1, CLTA, COL11A2, COL5A1,
COQ7, CREBBP, CYP2C9, DBN1, DEGS1, DNAH6, DNASE2B, EML3, EPS8L2, ETS2, FERMT2, FGF18, FXYD3, GADD45B, GAPDH, GMIP, GMNN, GPATCH3, GPX7, GRK3, GRN, GUCY1A2, HIPK1, HROB, ID4,
ITGB5, LSR, MAPKAPK2, NENF, OXCT1, P4HA2, PEX11A, PLPP1, PRUNE1, PSG6, PSME2, RPN1, SERPINA6, SPAG7, STAT5B, TIMELESS, TIMM17B, TLCD3A
